Set: CRCGN016_MCF10A.TP53.M_24H:L04
Species: Homo sapiens
Database: Harmonizome dataset Carcinogenome Chemical Perturbation Carcinogenicity Signatures
Description: hydrazine sulfate 99.8 um perturbation at 24 h in MCF10A.TP53.M (Carcinogenome)
Set type: small molecule perturbation
Association: gene-small molecule perturbation associations by differential expression of gene following small molecule perturbation
Measurement: gene expression by L1000 assay

Increased expression (2):
- SPAG4 (sperm associated antigen 4)
- NFATC3 (nuclear factor of activated T cells 3)

Decreased expression (14):
KIF20A, PCNA, CDS2, PANK2, IDH3B, SNRPB2, KRT14, RNF24, SUPV3L1, SNRPB, HMG20B, NT5DC2, CENPB, ZNF133
